Organism: Homo sapiens
Source: Harmonizome dataset NIBR DRUG-seq U2OS MoA Box Gene Expression Profiles
Set type: drug perturbation
Association: gene-drug perturbation associations by differential expression of gene following drug perturbation
Measurement: gene expression by RNA-seq

Increased expression (10):
ITGB5, HDAC5, RHOG, KISS1, ATP6V0B, TIMP1, PHPT1, TGM2, GUK1, RPS5

Decreased expression (4):
- TMSB4X (thymosin beta 4 X-linked)
- TPM1 (tropomyosin 1)
- IFNAR2 (interferon alpha and beta receptor subunit 2)
- NPPB (natriuretic peptide B)

Set: AE-71-VB70_10uM
Dose=10uM, Dipyridamole, Phosphodiesterase III Inhibitors;Adenosine Transporter Inhibitor;Phosphodiesterase V (PDE5A) Inhibitors targeting ADA, SLC29A1, SLC29A2, PDE2A, PDE5A, ENPP6 (Novartis, 3108)
Link: https://pubchem.ncbi.nlm.nih.gov/compound/3108
